Organism: Homo sapiens
Source: Enrichr library LINCS L1000 Chem Pert
Set type: genes differentially expressed after treatment with a drug or compound
Resource: https://clue.io/

Up-regulated or higher (56):
AAGAB, ADAM17, ADAMTS8, ASPN, BAZ2A, BMP3, BRD3OS, BTF3P11, CACNB2, CALY, CD8B, CLCNKB, COPS7B, CTNNAL1, CTSL, DHDDS, DHRS7, DLEC1, DPF2, ERO1A, H2BC8, HMBS, IL17RC, KDELR2, MAP2K2,
MFSD1, MPP3, MTHFD2, MTMR1, MVB12B, MYCBP2, NPRL3, NR4A3, NRF1, NRIP3, NRXN2, PDIA5, PPP2R5B, PROM1, PRPF18, SIGLEC8, SPICE1, SYNRG, TAPBPL, TBC1D1, TCF12, TG, TJAP1, WNT7A, WSB2,
WWC2, XK, XRCC4, ZNF10, ZNF768, ZXDC

Down-regulated or lower (32):
NOL3, PLS3, CEP135, CHIC2, ATOX1, EGFR, IDH2, RNASEH2A, ARHGAP25, CYP17A1, H4C4, KCNK1, LST1, MCM3, CDK16, DPY19L2P2, SLC38A6, ACSF2, STK10, DNAI2, CDK10, GNAS, SLC35F6, SLC3A2, CPNE6,
FAS, CCNA1, ECEL1, PLP1, CD27, ACSBG1, ALDH6A1

Gene set: CPC016 NPC 24H-su 5416-10.0
